Organism: Homo sapiens
Source: Enrichr library LINCS L1000 Chem Pert
Set type: genes differentially expressed after treatment with a drug or compound
Resource: https://clue.io/

Up-regulated or higher (107):
ACO2 AKR1C1 CERS4 CBLL1 TAF1D CCKBR MYDGF RPS6 UBQLN2 ZNF783 ASGR2 ZNF79 RRN3 DPT EIF3A CHCHD7 ZPBP ZSCAN12 KIF2C CGREF1 GOLGA1 AAGAB ZNF787 ZRSR2 AGK
FBXL12 PHKB HSPH1 ZZEF1 DNASE2 ADH5 DHRS12 NALF2 DHRS7 LOC100508797 ZNHIT1 HADHA IGHM EMC7 NR5A2 CLEC4M CRB1 EIF1AX FAM184A BABAM2 TGM2 CCL5 AGPAT5 CLDN18 ATP11A
ASS1 CEMP1 PTPN6 TRIM13 CDK18 ELK1 CCDC59 BCL11A EHMT1 ZNHIT3 C11orf71 ACSL3 TRPM3 COPS8 GRK6 PODNL1 CCDC92 ZNHIT2 ARAP2 ZP2 TMEM97 RMC1 PAGR1 RAB11FIP2 DENR
EHD1 ARHGAP12 ATP9A ZNHIT6 XPO7 CAV1 B4GALT3 ATP6V0E1 ACTN4 ELK4 PRCP BAP1 CD80 EYA2 GCAT ARMH3 ARL2BP SSBP2 ASCL1 ZSCAN16 ZYX GEM DRD1 NEK3 ZNF148
TIAM1 ZNRF4 CAPN10 ERG28 ZNF93 AKAP8L KDSR

Down-regulated or lower (57):
ACVR1, ADGRE5, ADSS2, ALDH3A2, ALOX5AP, ARID4B, ASGR1, ATP6V0C, BMP3, CD40, CDC42EP4, CLINT1, CNIH1, CNOT6, COG7, COL4A3, COMMD8, COPZ2, CR2, CRIPT, CUL4B, CXCR5, DBH, DEFB1, DR1,
DSN1, EAF2, ERLIN1, FAM13A, FKBP4, FPGS, GFAP, GJB3, HSPG2, IARS2, IQCH, ITIH4, KIAA0319L, KRT31, MFSD1, MPP3, MRPL19, MYO1F, NOTCH2NLA, NPEPL1, NQO2, NRF1, NRIP3, P2RY2, PPID,
PTPN13, RBKS, RPA1, RREB1, STK38, TBPL1, ZFAND5

Set: CPC006 RMGI 6H-zm 336372-102.71
